Organism: Homo sapiens
Source: Enrichr library LINCS L1000 Chem Pert
Set type: genes differentially expressed after treatment with a drug or compound
Resource: https://clue.io/

Up-regulated or higher (72):
ZZZ3 ZNF93 PMS2P3 CLN5 CFAP68 ZP2 ZNF839 TCP10L3 HUS1 MOCS2 AURKA ZPBP POLR1HASP ARL2BP GPR39 ATP2A3 NRG1 CTRB2 TG TBC1D16 NPRL3 ZRSR2 GAPDH ANAPC5 PWP1
ZNHIT1 PI3 CUL4B CETN1 IPO7 PRDM2 SOS2 ZNRF4 GNL3L ITGBL1 ZZEF1 JPT2 FBXO11 NTRK2 RANBP9 HAUS5 DUSP7 ATP8B2 ALOX5AP DDB1 COPS8 SGF29 PRL ZNF84 LAMA4
LPCAT4 ACTL7A PPP1R7 MVB12B NFIB IGF2R ARSD LHX1 ENOSF1 TRIB3 IGHMBP2 YRDC AAGAB VIPAS39 DNAJB2 MYO1F ELAVL1 ACO2 CDK5R1 ARID4B COL10A1 ITGB5

Down-regulated or lower (81):
- CACYBP (calcyclin binding protein)
- EPS8 (EGFR pathway substrate 8, signaling adaptor)
- EPS8L2 (EPS8 signaling adaptor L2)
- CALR (calreticulin)
- ATP6V0A2 (ATPase H+ transporting V0 subunit a2)
- CREBBP (CREB binding lysine acetyltransferase)
- BHMT (betaine--homocysteine S-methyltransferase)
- CLTCL1 (clathrin heavy chain like 1)
- ICA1 (islet cell autoantigen 1)
- H4C4 (H4 clustered histone 4)
- FAM120A (family with sequence similarity 120 member A)
- SNCA (synuclein alpha)
- HADHB (hydroxyacyl-CoA dehydrogenase trifunctional multienzyme complex subunit beta)
- MRPS16 (mitochondrial ribosomal protein S16)
- C1orf21 (chromosome 1 open reading frame 21)
- TPD52L2 (TPD52 like 2)
- EPX (eosinophil peroxidase)
- APOC4 (apolipoprotein C4)
- BRCA2 (BRCA2 DNA repair associated)
- ASF1A (anti-silencing function 1A histone chaperone)
- DYRK1B (dual specificity tyrosine phosphorylation regulated kinase 1B)
- RBM48 (RNA binding motif protein 48)
- APOE (apolipoprotein E)
- EPHB1 (EPH receptor B1)
- BHLHE40 (basic helix-loop-helix family member e40)
- ACAT2 (acetyl-CoA acetyltransferase 2)
- NAXD (NAD(P)HX dehydratase)
- ARL3 (ARF like GTPase 3)
- EML3 (EMAP like 3)
- DKFZP547G183
- KNOP1 (lysine rich nucleolar protein 1)
- CYP2A6 (cytochrome P450 family 2 subfamily A member 6)
- BRAP (BRCA1 associated protein)
- PMP22 (peripheral myelin protein 22)
- NPBWR2 (neuropeptides B and W receptor 2)
- CYB561D2 (cytochrome b561 family member D2)
- NUP93 (nucleoporin 93)
- CELSR3 (cadherin EGF LAG seven-pass G-type receptor 3)
- CCL13 (C-C motif chemokine ligand 13)
- CREB1 (cAMP responsive element binding protein 1)
- APMAP (adipocyte plasma membrane associated protein)
- DPT (dermatopontin)
- ATP5MJ (ATP synthase membrane subunit j)
- TMEM230 (transmembrane protein 230)
- DNPH1 (2'-deoxynucleoside 5'-phosphate N-hydrolase 1)
- SLC35A1 (solute carrier family 35 member A1)
- CACNA1I (calcium voltage-gated channel subunit alpha1 I)
- ZMYM2 (zinc finger MYM-type containing 2)
- C1QBP (complement C1q binding protein)
- CDHR1 (cadherin related family member 1)
- ALDH4A1 (aldehyde dehydrogenase 4 family member A1)
- CASP3 (caspase 3)
- FXYD5 (FXYD domain containing ion transport regulator 5)
- ASGR2 (asialoglycoprotein receptor 2)
- PVR (PVR cell adhesion molecule)
- ZNF804A (zinc finger protein 804A)
- NOX5 (NADPH oxidase 5)
- ESRRA (estrogen related receptor alpha)
- DPY19L2P2 (DPY19L2 pseudogene 2)
- HILPDA (hypoxia inducible lipid droplet associated)
- CALU (calumenin)
- CNOT6 (CCR4-NOT transcription complex subunit 6)
- LHFPL6 (LHFPL tetraspan subfamily member 6)
- CD207 (CD207 molecule)
- CYP1A1 (cytochrome P450 family 1 subfamily A member 1)
- HLA-DRA (major histocompatibility complex, class II, DR alpha)
- ATXN10 (ataxin 10)
- ARHGEF2 (Rho/Rac guanine nucleotide exchange factor 2)
- ETAA1 (ETAA1 activator of ATR kinase)
- SENP6 (SUMO specific peptidase 6)
- CPNE6 (copine 6)
- CENPC (centromere protein C)
- BCLAF1 (BCL2 associated transcription factor 1)
- CIRBP (cold inducible RNA binding protein)
- EPB41L1 (erythrocyte membrane protein band 4.1 like 1)
- DLK2 (delta like non-canonical Notch ligand 2)
- ZNF79 (zinc finger protein 79)
- FGFR2 (fibroblast growth factor receptor 2)
- GTF2E2 (general transcription factor IIE subunit 2)
- DBH (dopamine beta-hydroxylase)
- DPYD (dihydropyrimidine dehydrogenase)

Gene set: CPC014 NEU 24H-BRD-K50140147-10.0
